Set: BRD-K93268593
Species: Homo sapiens
Database: Harmonizome dataset LINCS L1000 CMAP Chemical Perturbation Consensus Signatures
Set type: small molecule perturbation
Association: gene-small molecule associations by differential expression of gene following small molecule perturbation
Measurement: gene expression by L1000 assay

Increased expression (247):
H1-0, CNPPD1, LHPP, CPNE1, UBE2C, MT1F, GLOD4, S1PR4, RFWD3, RECQL4, RYBP, SRSF5, DOHH, CD2BP2, GRM3, RAB8A, MT1G, SLC44A1, FAAH, BCAS1, RAE1, TUBD1, AGAP2, ZNF430, RFPL1S,
ARMCX5, ACTR5, CLSTN3, CDK5RAP1, CHN2, ANKRD49, AP3M2, PTK7, IGF2BP1, TUBB4A, GTPBP1, CELA2B, ABHD10, TK1, ORC5, OAZ2, KIF3B, PNLIPRP2, ATP2A3, NPRL2, GULP1, GSS, LZTFL1, MT1H, AAR2,
IER2, NBL1, FOXO3, SULT4A1, ABI3BP, COX11, ZNF768, MRM3, VPS35, CNKSR2, HOXC5, GLA, CCDC121, PARD6A, SFXN3, DPT, H1-10, ADGRG3, PNLIP, ASB8, GCG, CRAT, H2BC21, MUL1, IP6K1,
PPP6R3, ENOX1, UBE2Z, CNOT9, NPPB, MAP6D1, LAMP5, IST1, TRIM52, SCGB2A2, PSD, CCL5, SYF2, MOBP, DDX27, LMTK1, TTC1, TPMT, ENO2, MT1M, DYNC2LI1, MCM5, DPYSL4, BTBD8, PIMREG,
CDKN2D, ABRAXAS2, VAMP1, CBX7, DCAF11, ZFP36L2, GRM5, BTBD7, YIPF1, MAP2K3, BIN3, XK, RHOB, AP2S1, POLD3, ISLR, VDAC3, RETREG3, ADIRF, FBXO7, CCNF, LRRC19, SPSB3, ACE2, PINK1,
XKR8, CELA2A, OLFM4, RTF2, FAABTP, RASL11B, FRMPD4, SSTR3, ZNF506, MOG, C1orf216, CTRC, KIF20B, TARP, NDUFA9, RTCB, GPBP1L1, CTNNBL1, NFYC, RASSF1, EGLN2, DYNLRB1, BRS3, CACNA2D3, TERF2IP,
FLCN, CTDP1, ZW10, BCORL1, MED8, KCTD2, KBTBD11, TNFSF13, SLC25A17, BANP, SMG8, MYT1L, ARHGAP25, TMEM97, LLGL2, TENT5C, DMTN, CELA3B, ACACB, FA2H, POLR2A, SCO2, TMEM62, COX6B1, TMEM186,
ANKMY2, MRNIP, JUND, PGLYRP1, H2BC3, TTI2, TYW2, CNP, TXLNA, ZNF410, TBXA2R, TTC39A, H4C1, CPA1, LPAR4, UBN1, FCHO1, SUPT4H1, VEZT, ATP9A, BSPRY, STMN1, CLGN, GZMK, OLFML1,
ZMYM1, CYP4F2, LPAR1, KCNA5, TNFSF13B, STAU1, ELAVL3, PRR5, DEFB126, RAB3GAP1, TRAIP, ABHD18, STARD3, TRMT2B, GPATCH1, BABAM1, PRR5L, RBM22, PLEKHG3, AURKA, RNF41, POLR2H, NSG2, POLR2C, PIP4K2C,
ZMPSTE24, CEACAM7, CDADC1, UNC5C, PSMD3, ING4, WRAP53, TPH1, VAV3, FOXO4, TNFAIP8, RETREG2, DSN1, CRISP1, PPIG, AKR7A2, NFE2L2, ERGIC3, IAPP, DLX2, ZNF646, TTBK2

Decreased expression (211):
FEZ1, ASCC3, OSBPL3, ENOSF1, PXN, SNTB1, CAPRIN1, PCDHGA3, UFM1, KLHL12, TNIK, PTPN11, SUPT20H, GTF2I, GH1, CLIP1, PALMD, NAA35, HIPK1, IGFBP3, CDC50A, PRNP, ITPR2, PAM, PSMG1,
IARS1, RAB3D, NRCAM, SF3B4, ATP2A2, AKAP11, MDFIC, ART3, NAA11, KPNA4, RGS17, VPS13B, COL4A1, SOHLH2, ARHGEF11, HDGFL3, ECHDC1, SAMHD1, ADAM20, CRCT1, DOCK9, USP34, ERAP1, RHOBTB3, TCP11L1,
XPOT, TRAPPC10, UBA6, PAFAH1B2, REV3L, DOCK4, WWTR1, JAKMIP2, CBL, PODXL, ADCY7, TRIM22, CBS, ATF6B, CAV2, FBN1, CALCRL, FOLR1, CCL1, MYO10, RC3H2, RAB3GAP2, RARG, FYN, ZNF106,
DUOX1, PTPRZ1, PIK3CA, E2F5, UBFD1, NUP160, IPO5, SET, MAP3K2, CSH1, HLCS, SPG11, MALT1, DDR1, BEX4, EEA1, CLEC16A, PDCD2, FZD6, FBXW2, YES1, AP2B1, NID1, EXOC5, GIMAP6,
TMOD3, COL4A2, SPRR3, KPNA3, KCTD12, SPRR2B, IFI16, RPL10A, LAPTM5, ABCF2, PCMTD2, TNNC1, NEDD9, DOCK10, RHCG, NCBP1, TRIP6, SPANXD, UCHL3, FNDC3A, RBM26, URI1, RSU1, GSN, TGM1,
ELAVL1, ENTREP1, LMAN1, PEX6, N4BP3, ADH5, RAP1A, HTATIP2, PRMT2, CNBP, HACD3, PIK3C2A, KANSL3, PEA15, DCBLD2, ACSL4, EIF2B1, PARVA, PTPN14, PEX7, ADPRH, RPRD1A, HMBOX1, LCP1, HEY2,
AP1S2, OSBPL11, HIP1, SYPL1, SNX7, RTCA, RMDN1, FSHB, DNMT1, EHBP1, TARS1, MPDZ, PCBP1, HLA-DRA, GTPBP4, DSTN, CHRNA9, UBR5, POSTN, SKIC3, ANXA1, NMD3, SCP2, FAM107A, EHMT1,
RIDA, TJP2, CDH5, GASK1B, GRP, EDEM3, UBXN4, GRK4, PARVB, CP, STT3A, CHST2, MTREX, PREP, SMARCA5, METAP2, PRMT3, CHM, PDIA5, ATP9B, MYH6, PLEK2, BFSP2, CSTB, CDC14A,
PPP2CB, MYOZ1, UGGT2, VPS26C, ST8SIA4, ITGB2, GCN1, NPR3, GSTA1, NNT, MFNG
